Gene set: Afatinib_NCI-H1573
Species: Homo sapiens
Database: Harmonizome dataset Tahoe Therapeutics Tahoe 100M Perturbation Atlas
Description: Afatinib perturbation in NCI-H1573 cell line (Tahoe Therapeutics)
Set type: drug perturbation
Association: gene-drug perturbation associations by differential expression of gene following drug perturbation
Measurement: gene expression by RNA-seq

Increased expression (100):
- TXNRD1 (thioredoxin reductase 1)
- RNF213 (ring finger protein 213)
- MYOF (myoferlin)
- NR3C1 (nuclear receptor subfamily 3 group C member 1)
- PDE4D (phosphodiesterase 4D)
- SEMA3C (semaphorin 3C)
- GAPDH (glyceraldehyde-3-phosphate dehydrogenase)
- SLC7A11 (solute carrier family 7 member 11)
- LRP1B (LDL receptor related protein 1B)
- LIMCH1 (LIM and calponin homology domains 1)
- HSP90AA1 (heat shock protein 90 alpha family class A member 1)
- GULP1 (GULP PTB domain containing engulfment adaptor 1)
- PM20D1 (peptidase M20 domain containing 1)
- ALCAM (activated leukocyte cell adhesion molecule)
- CCSER1 (coiled-coil serine rich protein 1)
- GCLC (glutamate-cysteine ligase catalytic subunit)
- GPRC5A (G protein-coupled receptor class C group 5 member A)
- DST (dystonin)
- SYNE2 (spectrin repeat containing nuclear envelope protein 2)
- IGFBP5 (insulin like growth factor binding protein 5)
- WWOX (WW domain containing oxidoreductase)
- PCBP2 (poly(rC) binding protein 2)
- DSPP (dentin sialophosphoprotein)
- NAALADL2 (N-acetylated alpha-linked acidic dipeptidase like 2)
- NTN4 (netrin 4)
- LANCL2 (LanC like glutathione S-transferase 2)
- B2M (beta-2-microglobulin)
- FTH1 (ferritin heavy chain 1)
- AHR (aryl hydrocarbon receptor)
- EIF2AK2 (eukaryotic translation initiation factor 2 alpha kinase 2)
- SAMD12 (sterile alpha motif domain containing 12)
- UGDH (UDP-glucose 6-dehydrogenase)
- ADAM9 (ADAM metallopeptidase domain 9)
- PTPRD (protein tyrosine phosphatase receptor type D)
- KIAA0319 (KIAA0319)
- RAD51B (RAD51 paralog B)
- NFKB1 (nuclear factor kappa B subunit 1)
- ABCC2 (ATP binding cassette subfamily C member 2)
- ARHGEF38 (Rho guanine nucleotide exchange factor 38)
- HSP90AB1 (heat shock protein 90 alpha family class B member 1)
- ADGRV1 (adhesion G protein-coupled receptor V1)
- YBX3 (Y-box binding protein 3)
- STAT3 (signal transducer and activator of transcription 3)
- HSPA8 (heat shock protein family A (Hsp70) member 8)
- CEACAM5 (CEA cell adhesion molecule 5)
- DTNB (dystrobrevin beta)
- ANK3 (ankyrin 3)
- LITAF (lipopolysaccharide induced TNF factor)
- NQO1 (NAD(P)H quinone dehydrogenase 1)
- VAV3 (vav guanine nucleotide exchange factor 3)
- RBM47 (RNA binding motif protein 47)
- MBNL2 (muscleblind like splicing regulator 2)
- MGAT4C (MGAT4 family member C)
- MLPH (melanophilin)
- FAAH2 (fatty acid amide hydrolase 2)
- BCAS1 (brain enriched myelin associated protein 1)
- ZC3H12B (zinc finger CCCH-type containing 12B)
- ARHGEF12 (Rho guanine nucleotide exchange factor 12)
- PRDX1 (peroxiredoxin 1)
- PBX1 (PBX homeobox 1)
- CPE (carboxypeptidase E)
- TJP1 (tight junction protein 1)
- RAB10 (RAB10, member RAS oncogene family)
- GPAT3 (glycerol-3-phosphate acyltransferase 3)
- SLK (STE20 like kinase)
- TAPBP (TAP binding protein)
- NEBL (nebulette)
- MACC1 (MET transcriptional regulator MACC1)
- FOXP1 (forkhead box P1)
- IRS2 (insulin receptor substrate 2)
- VPS13C (vacuolar protein sorting 13 homolog C)
- CPEB2 (cytoplasmic polyadenylation element binding protein 2)
- EIF4G1 (eukaryotic translation initiation factor 4 gamma 1)
- VOPP1 (VOPP1 WW domain binding protein)
- AKAP9 (A-kinase anchoring protein 9)
- CYP24A1 (cytochrome P450 family 24 subfamily A member 1)
- ABCC1 (ATP binding cassette subfamily C member 1 (ABCC1 blood group))
- SRRM2 (serine/arginine repetitive matrix 2)
- PTEN (phosphatase and tensin homolog)
- TES (testin LIM domain protein)
- JAK1 (Janus kinase 1)
- SEPTIN9 (septin 9)
- KTN1 (kinectin 1)
- HACD2 (3-hydroxyacyl-CoA dehydratase 2)
- IMMP2L (inner mitochondrial membrane peptidase subunit 2)
- LPGAT1 (lysophosphatidylglycerol acyltransferase 1)
- SMYD3 (SET and MYND domain containing 3)
- TACC2 (transforming acidic coiled-coil containing protein 2)
- ELF3 (E74 like ETS transcription factor 3)
- PARP14 (poly(ADP-ribose) polymerase family member 14)
- PABPC1 (poly(A) binding protein cytoplasmic 1)
- CRIM1 (cysteine rich transmembrane BMP regulator 1)
- BCL9L (BCL9 like)
- GAREM1 (GRB2 associated regulator of MAPK1 subtype 1)
- GSTP1 (glutathione S-transferase pi 1)
- CTNND1 (catenin delta 1)
- PNN (pinin, desmosome associated protein)
- RNF19A (ring finger protein 19A, RBR E3 ubiquitin protein ligase)
- MKI67 (marker of proliferation Ki-67)
- GCLM (glutamate-cysteine ligase modifier subunit)

Decreased expression (100):
- PTPRM (protein tyrosine phosphatase receptor type M)
- NDRG1 (N-myc downstream regulated 1)
- HSP90B1 (heat shock protein 90 beta family member 1)
- THSD4 (thrombospondin type 1 domain containing 4)
- TPT1 (tumor protein, translationally-controlled 1)
- PITPNC1 (phosphatidylinositol transfer protein cytoplasmic 1)
- HSPA5 (heat shock protein family A (Hsp70) member 5)
- EGFR (epidermal growth factor receptor)
- SEMA4B (semaphorin 4B)
- SHANK2 (SH3 and multiple ankyrin repeat domains 2)
- LAMC2 (laminin subunit gamma 2)
- MCL1 (MCL1 apoptosis regulator, BCL2 family member)
- PTMA (prothymosin alpha)
- TMSB10 (thymosin beta 10)
- PTGS2 (prostaglandin-endoperoxide synthase 2)
- CD55 (CD55 molecule (Cromer blood group))
- H1-0 (H1.0 linker histone)
- ACTG1 (actin gamma 1)
- ERO1A (endoplasmic reticulum oxidoreductase 1 alpha)
- SOD2 (superoxide dismutase 2)
- ITGB1 (integrin subunit beta 1)
- INTS6 (integrator complex subunit 6)
- RICTOR (RPTOR independent companion of MTOR complex 2)
- LMO7 (LIM domain 7)
- NPAS2 (neuronal PAS domain protein 2)
- AGO2 (argonaute RISC catalytic component 2)
- NABP1 (nucleic acid binding protein 1)
- SEC31A (SEC31 homolog A, COPII component)
- CAMTA1 (calmodulin binding transcription activator 1)
- ASPH (aspartate beta-hydroxylase)
- PTPRJ (protein tyrosine phosphatase receptor type J)
- STC1 (stanniocalcin 1)
- KCNMA1 (potassium calcium-activated channel subfamily M alpha 1)
- S100A10 (S100 calcium binding protein A10)
- MYL12A (myosin light chain 12A)
- USP34 (ubiquitin specific peptidase 34)
- FAM13A (family with sequence similarity 13 member A)
- IER3 (immediate early response 3)
- GRB10 (growth factor receptor bound protein 10)
- RPS24 (ribosomal protein S24)
- KDM3A (lysine demethylase 3A)
- CD163L1 (CD163 molecule like 1)
- RPL35A (ribosomal protein L35a)
- EFNA5 (ephrin A5)
- LAMB3 (laminin subunit beta 3)
- KANSL1 (KAT8 regulatory NSL complex subunit 1)
- CAPZA2 (capping actin protein of muscle Z-line subunit alpha 2)
- HNRNPU (heterogeneous nuclear ribonucleoprotein U)
- NAMPT (nicotinamide phosphoribosyltransferase)
- OGA (O-GlcNAcase)
- HERC4 (HECT and RLD domain containing E3 ubiquitin protein ligase 4)
- TMEM165 (transmembrane protein 165)
- BTG1 (BTG anti-proliferation factor 1)
- MORF4L2 (mortality factor 4 like 2)
- SAMD4A (sterile alpha motif domain containing 4A)
- ERRFI1 (ERBB receptor feedback inhibitor 1)
- BIRC6 (baculoviral IAP repeat containing 6)
- SEC61G (SEC61 translocon subunit gamma)
- HDLBP (high density lipoprotein binding protein)
- DDX17 (DEAD-box helicase 17)
- PPP6R3 (protein phosphatase 6 regulatory subunit 3)
- RAB1A (RAB1A, member RAS oncogene family)
- FBXO11 (F-box protein 11)
- NGLY1 (N-glycanase 1)
- CANX (calnexin)
- TOP1 (DNA topoisomerase I)
- WASF2 (WASP family member 2)
- ATG7 (autophagy related 7)
- PTPN12 (protein tyrosine phosphatase non-receptor type 12)
- ZC3H11A (zinc finger CCCH-type containing 11A)
- TBC1D22A (TBC1 domain family member 22A)
- BCAR3 (BCAR3 adaptor protein, NSP family member)
- SBF2 (SET binding factor 2)
- RASA2 (RAS p21 protein activator 2)
- HOOK2 (hook microtubule tethering protein 2)
- GM2A (ganglioside GM2 activator)
- MCTP1 (multiple C2 and transmembrane domain containing 1)
- SEPTIN2 (septin 2)
- RNMT (RNA guanine-7 methyltransferase)
- SLC25A37 (solute carrier family 25 member 37)
- ATP1B1 (ATPase Na+/K+ transporting subunit beta 1)
- NTSR1 (neurotensin receptor 1)
- HBP1 (HMG-box transcription factor 1)
- CALM1 (calmodulin 1)
- POLR2A (RNA polymerase II subunit A)
- PLEC (plectin)
- BRWD3 (bromodomain and WD repeat domain containing 3)
- BMAL2 (basic helix-loop-helix ARNT like 2)
- ABLIM1 (actin binding LIM protein 1)
- PATJ (PATJ crumbs cell polarity complex component)
- RPLP1 (ribosomal protein lateral stalk subunit P1)
- BACE2 (beta-secretase 2)
- RBPJ (recombination signal binding protein for immunoglobulin kappa J region)
- CEMIP (cell migration inducing hyaluronidase 1)
- SCEL (sciellin)
- FLNB (filamin B)
- GBE1 (1,4-alpha-glucan branching enzyme 1)
- WDR45B (WD repeat domain 45B)
- MARF1 (meiosis regulator and mRNA stability factor 1)
- GSK3B (glycogen synthase kinase 3 beta)
